Organism: Homo sapiens
Source: Enrichr library L1000 Kinase and GPCR Perturbations
Set type: genes differentially expressed after knockdown, knockout, mutation or overexpression of the named gene
Resource: https://clue.io/

Up-regulated or higher (300):
SIPA1L3, P4HTM, ASCL3, TNR, MADD, ZNF816, VPS41, POM121L2, GABARAPL3, HRH2, MAP3K11, RPL23A, ERC2-IT1, RHOQ, RNF122, TAS2R8, CLCNKB, FAM66D, RPS6KA5, ULBP1, TRPV5, USP22, NAA40, NAGLU, IDUA,
RNLS, HCRTR2, MYT1, NSUN5P2, GP5, ADRA1A, USP20, CACNA1G, AGR2, DNAH2, TEX41, CRYGC, LDB3, TAS2R7, NYX, CLEC4E, TBX1, CCT8L2, MMP24, ZKSCAN5, RPS6KA6, ABCD4, B3GNT2, ZNF224, COBL,
SLC5A7, FGF5, N4BP2L2-IT2, LOC441204, FZD9, GCC1, RARB, SPIN2A, FLJ20712, OR7E19P, KLHL4, SLC38A1, CDK5R1, MAGEF1, BTRC, INHBC, RUNX2, HTR1A, TXLNGY, KCNQ3, LINC00474, ASB1, PSG11, GRM5, ADAMTS6,
GATA2, GRIN2B, MAST2, SYT12, URGCP, ESS2, PARN, TAS2R16, DCLRE1C, PPBPP2, H2BC13, IKBKB, HSF2, LARP7, OR2S2, DNAH3, ZNF768, ZNF79, C5AR2, COX10, SMARCA2, GPR75, KIAA1654, FAM106A, GRM6,
CCDC30, ARL4D, NIPAL2, CTAGE1, CEP41, OR12D3, SPIDR, WDTC1, KCNJ14, DRD2, ZNF222, ZNF518A, LPAL2, SLC6A7, CD6, EEF1A1, THPO, ZNF205-AS1, SMG6, EPM2A, WSCD2, RPS12, LOC100294145, TBX4, TFB1M,
CADM3, GCN1, SEMA7A, B9D2, RNF40, TIMP1, FSTL4, FKRP, TAAR5, DIAPH2-AS1, GPATCH4, PECR, CYSLTR2, PBOV1, TTLL5, SLC12A4, HIF3A, F11, HECW1, WDR73, DSTYK, ADAMTS13, SLC25A4, UNC5C, TMPRSS5,
VN1R1, HS3ST3B1, TFAP4, SLCO1A2, TSPY1, CEP162, RHPN1-AS1, RPS2P45, TNNI3K, NSUN7, SPINT3, LOC100131510, C6orf47, OR1D2, HCG4, KCTD17, GABRG2, IFNA16, DRICH1, ANGEL1, RPGR, PROZ, WHR1, TCFL5, GPR45,
RPL7, SARDH, IFT27, RIOK3, OR7E24, FASTKD2, SCAND2P, DRC9, USP29, KLHL35, MAML3, MARK4, RRAGB, ZNF235, CDH8, IQCK, MC5R, DOP1A, FSHR, FAM204A, POLR1HASP, PARD6A, SSH3, FLJ11710, SCGB1D2,
OSBPL10, IFT88, ZKSCAN8, FGFR4, PI4KB, KLF17P1, NENF, FAM76A, CLEC4M, MZF1, ARHGEF12, LOC100131825, BBS10, ZNF500, NPY6RP, LOC100287590, LETMD1, GCNT4, TMEM143, ZNF44, THRA, SPAM1, ZBED4, ORC2, GPR12,
KCNMB2, ATG10, FAM3A, ZFTRAF1, EXOC7, PLA2R1, HRH4, CHRNA2, GPR162, TFIP11, RANBP17, SNX13, TBX6, LCOR, CYP4A22, RAP1GAP, MGC2889, NALF2, TCL6, SLITRK2, PAX8, SLC24A1, WRNIP1, MC1R, CHRNA6,
ZNF287, NOX3, ACAD10, LOC100507009, SENP5, PPIA, PSORS1C1, CFAP74, OR7C1, KCNA1, CMKLR1, TPT1, DDR1-DT, PML, CCDC106, UBC, ZNF154, MASP1, EFR3B, OR10H3, EFNB1, DNAJC4, TEX10, NPVF, PCDH11X,
IRF3, CNR2, FER1L4, SHOX, GOLGB1, MAP2K5, ZFHX2, LINC00652, ACKR5, NEMF, MYBPC3, BAIAP2L2, DLGAP1, LOC729164, DMC1, SPTLC2, AKAP11, POU6F1, SP2, DNAI4, LOC145678, MC3R, NUDT7, RPL37, PRKACG

Down-regulated or lower (300):
LYZL6, VPS13D, HTR7P1, UGGT1, CCL27, ADGB, ST3GAL4, CPNE6, ADGRB1, MAPK8IP1, GAN, ITGB1, GRTP1, CCDC70, SUMO1, BUB1, LIM2, GPLD1, PPEF1, RPL3L, LARP4B, EHMT1, PDX1, FGF8, VAPB,
SHPK, BIRC5, CBX5, GUK1, GTF2A2, KPNA4, TIMELESS, MAFK, PGK2, TOR1A, EFNA2, GCLM, RPL13P5, HOXD12, MLLT10, RBMXL2, MRPS16, RGS11, MOS, PLEKHH3, PCIF1, DHX34, BTBD7, FAM186A, TAL1,
UBE4B, SSTR1, CD207, KIF24, ZBTB7B, FBXL18, HNRNPA3P1, KCNK7, TBL1Y, CINP, GLRA1, ARHGEF15, CPS1-IT1, PKMYT1, PRDM13, INCENP, PGM5, IFNA1, SKA1, DEF6, AKAP5, H4C1, MYO1F, ATOH1, NECTIN1,
GPR107, ZNF407, POU3F1, JPT2, PGP, CDC25A, SLC6A6, SIGLEC7, GFRA2, USP32, MYCNOS, ADTRP, SBF1, CACNG1, DCAF15, CAMSAP1, TRIB3, FIRRM, PDK3, FNDC8, XYLB, PLXNC1, GARNL3, LIMK1, TBC1D22B,
CTNNAL1, DPY19L1P1, ZNRF4, S1PR2, PADI4, PKP4, DTNB, DRD4, LHX5, GPR135, ONECUT2, ICMT, ANP32CP, SEC24D, ITGB5, LLPH, NSL1, DISC1, TP53AIP1, ANXA7, CIAO2B, HCRTR1, FOXB1, ZBTB25, TGFB1,
RTEL1, CENPS, KLHL20, UBAC1, LRRC23, SYN2, DHFR, FBXO24, POLR2C, BMP2K, CLPTM1, BMPR1B, SPHK2, ARPP19, RSU1, VWA7, NCAPH2, FAM182B, CDKL5, CHCHD3, TELO2, LOC220077, ARR3, PLIN2, KPLCE,
SZRD1, PTGDR, OMP, ZNF207, EEF1AKMT2, THOC5, ZNF174, PITX3, PCDHA9, TRPM8, CACYBP, CAMK4, ST3GAL2, GSG1, PEX5, CLCN6, DAZL, KLF8, EIF5, PTPRA, PRKACA, MTHFR, ZNF771, SLC7A5, NCKIPSD,
HADHA, GLE1, PDE6A, EXOSC2, AVP, RASSF8, AOC2, CYRIA, E2F8, XBP1, SLC25A42, HTR1D, NR6A1, CAMK2G, CAPN11, GSK3A, VIM, CSF1, HTR5A, ERCC6L, KXD1, CACTIN, CCNE2, RAB14, RBBP9,
TAPT1, H3C7, CYTH1, KCNC4, HUWE1, KCNK13, IAPP, PICALM, NDUFB6, OR10C1, CABP1, COL4A1, PPP5C, SNTB2, ERO1A, MYCBP2, HAND2, TLX2, GUCA1B, MYH13, MUC3A, TBC1D13, HOXA6, ROS1, NEUROG2,
GLT8D1, RAD51, VAMP5, MPIG6B, OXT, MTG1, AP2B1, SNAPC4, FFAR2, DNAJC1, DNM1, KCNV2, LOC100505960, ACSM1, LILRA3, S100A6, CAPN10, NIN, CAPZB, CDK4, DKFZP434A062, MCM10, TSSK1B, INSRR, GSC2,
ATXN7L1, TMPO, SLC28A2, LBX1, PRKCG, UCP3, FAM120A, IGH, LOC100129648, P2RX2, RFX1, CCNB1, ANTXR1, MAP3K13, PTTG2, CRYBA1, LAMA4, LFNG, WDR7, DCLRE1B, ATF7IP, KLHL11, MIA2, MLL4, ACE,
SHH, FOXL1, MBNL1, FRAS1, PRRG2, RHO, KPNA1, CHML, CLDN9, ILKAP, GRIK4, PACS1, PLA2G2E, SCCPDH, DGCR5, CDH20, PPP4R2, DGKQ, UCHL5, PCDHB17P, NTN3, RERE, RPL30, CDX4, HSD3B1

Set: SGK1 knockdown 96h A375
